# LJP008 MCF7 24H-C646-10

Organism: Homo sapiens
Source: Enrichr library LINCS L1000 Chem Pert
Set type: genes differentially expressed after treatment with a drug or compound
Resource: https://clue.io/

Up-regulated or higher (45):
ACKR3, MZB1, PXDN, CCNA1, DKK1, SCGB2A2, CFD, PIP, P4HTM, DDIT4, STK26, CYP1B1, CYFIP2, SERPINB2, TP53I3, STC1, PVALB, XIST, ARHGAP29, ERBB2, CLU, PLAAT3, EFHD1, SPINK2, BAG3,
CAV1, ADIRF, CLEC3B, MAOB, GSTA1, ALDH1A3, TCEAL4, FUT8, CYP4B1, SPATA20, MBNL2, SMAD3, CEACAM6, CERS6, SFN, ANKRD36B, CD9, CD24, S100A8, DEFB1

Down-regulated or lower (46):
MMP9, COL1A2, CDKN3, PBK, NRIP1, LMNB1, BMP2, UBE2S, TBC1D31, CDC20, NR1H2, COL3A1, VDAC1, EGR3, KIF20A, HMGB2, HBEGF, YKT6, CDK1, ASPM, ACP5, LBR, CDKN2C, PITX1, NLRP2,
KIF14, PLK1, TUSC3, SERPINA1, SUV39H1, C6orf62, COPS7A, TOP2A, RCAN1, LUM, NNMT, NEK2, C2CD5, GUCY1B1, GRIA2, PTTG1, PCSK1, ADD3, IMPA2, BIRC5, FOXM1
